Experiment: TET2 KO MOUSE GSE27816 CREEDSID GENE 457 DOWN
Species: Mus musculus (genes given as human orthologs)
Database: ChEA3 benchmark signatures
Content: genes that go down after a single transcription factor is knocked out, knocked down or overexpressed (GEO study)

Genes (257):
TENT4B, PDIA4, MCM4, PHGDH, FKBP2, EIF3A, IWS1, PGRMC2, CCT6A, SNRPD3, CKAP4, RBM22, HPS3, PCNT, CTSE, SMARCD2, RPL23, MT2A, TMEM170B, MIGA2, F13A1, SCAMP3, ELOB, SMG7, PSMC4,
ANXA3, HES6, FAM168B, RHOB, ESCO1, ABCD3, USP7, RPS6, RBBP4, FBL, HP, VCP, FOXRED2, DHX9, RSRP1, KPNA2, DNTT, RRS1, SRSF6, EDF1, PIGF, NDUFC1, MRPL16, UGT1A10, MICU2,
ELANE, BLCAP, PIGO, DCAF13, HSP90B1, NAXE, MTM1, EIF3B, SRP68, NPTN, BAG6, NOA1, AP3S1, NAF1, HAT1, L3MBTL2, MED21, SDF2L1, MAPKAPK3, GPC1, HK2, CST7, IL31RA, LDHA, NARS1,
ARHGAP11A, GTF2I, NCF4, ABHD11, ATP6AP2, PSMD12, ELMOD2, FAM107B, HNRNPU, PPIL4, PUS7, SPCS2, SACM1L, HPSE, HSPH1, KMT5A, MTMR4, TWNK, INPP5D, PFAS, MCM3, TFDP1, EIF5A, FRMD4A, TAF5,
LUC7L3, CALR, CHDH, EMB, MANBA, ABCE1, MPO, MRFAP1, CNN3, CDC25B, NT5DC2, TRIM25, TBC1D2B, PWP2, ORC2, ZBED4, ETFDH, TIGD3, RPL36A, ATP11B, FURIN, QSER1, ADGRL2, MANF, HNRNPM,
LAMTOR3, SET, LCP1, NOP56, AHSP, OSBPL11, ARL1, SNX17, PABPC4, CS, CCND1, POLR2G, RPS2, ZCCHC10, CD47, KCTD20, HSP90AB1, GATA2, CKS2, RMDN3, NOLC1, HSPD1, SLC43A3, HNRNPR, RELL1,
MAK16, ARID1B, SEPHS2, NUBPL, PADI2, ARL3, TAF1, TTC13, HYCC1, INTS7, PKM, DDX3Y, COPZ1, HARS1, GAR1, ATP5F1A, OSTM1, LARP1, ATP5MK, VDAC2, FSTL3, CSF1R, SMC4, CHORDC1, SERPINF1,
SETD1B, LMNB1, NOL10, PCNA, KDM2B, EGLN1, EFHD2, RPS6KA1, WDR5, ARCN1, LSM6, TK1, ADI1, CSE1L, DSTN, DNAJC8, RNF40, TENT5A, CCNA2, GIPC1, NHERF1, LGALS1, SLC22A3, ATP5MC3, TMED9,
LAMP1, GAS5, DOCK11, LY86, BEND3, G3BP1, DNMT1, ANKRD13A, SLC25A24, RUVBL1, TMEM234, NOP58, ATP5F1B, UBA2, HSPA5, PREX1, HDGF, SERINC3, ABHD17C, GNL3, BCCIP, NR1I3, P4HB, RASA3, GATA1,
U2AF1, CTSG, EXOSC9, CTDSP1, CACYBP, OPTN, TGOLN2, MTMR9, SNHG8, NPM1, THUMPD1, TMEM18, CDIPT, SNX5, SLC25A44, PSMD5, RCC2, CEBPA, NXT1, BAZ1A, GNAI2, MND1, ADCY7, MS4A3, SEC13,
CLK1, PCNP, BASP1, SMDT1, NAP1L4, IRF8, HNRNPA3
